Organism: Homo sapiens
Source: Enrichr library LINCS L1000 Chem Pert
Set type: genes differentially expressed after treatment with a drug or compound
Resource: https://clue.io/

Up-regulated or higher (80):
- ABCC5 (ATP binding cassette subfamily C member 5)
- ABL1 (ABL proto-oncogene 1, non-receptor tyrosine kinase)
- ACSL3 (acyl-CoA synthetase long chain family member 3)
- ACSM3 (acyl-CoA synthetase medium chain family member 3)
- ALDOC (aldolase, fructose-bisphosphate C)
- ANO1 (anoctamin 1)
- ARHGEF7 (Rho guanine nucleotide exchange factor 7)
- BHLHE40 (basic helix-loop-helix family member e40)
- CD46 (CD46 molecule)
- CDKN1C (cyclin dependent kinase inhibitor 1C)
- COL9A3 (collagen type IX alpha 3 chain)
- CTSL (cathepsin L)
- CYFIP2 (cytoplasmic FMR1 interacting protein 2)
- DHCR24 (24-dehydrocholesterol reductase)
- DHCR7 (7-dehydrocholesterol reductase)
- DUSP22 (dual specificity phosphatase 22)
- DUSP4 (dual specificity phosphatase 4)
- DYNC1H1 (dynein cytoplasmic 1 heavy chain 1)
- ERO1A (endoplasmic reticulum oxidoreductase 1 alpha)
- ETV5 (ETS variant transcription factor 5)
- FABP1 (fatty acid binding protein 1)
- FADS1 (fatty acid desaturase 1)
- FADS2 (fatty acid desaturase 2)
- FDFT1 (farnesyl-diphosphate farnesyltransferase 1)
- FDPS (farnesyl diphosphate synthase)
- FGFR2 (fibroblast growth factor receptor 2)
- GAS6 (growth arrest specific 6)
- GLRX (glutaredoxin)
- HSPA2 (heat shock protein family A (Hsp70) member 2)
- HTATIP2 (HIV-1 Tat interactive protein 2)
- IDI1 (isopentenyl-diphosphate delta isomerase 1)
- IFI27 (interferon alpha inducible protein 27)
- IFI6 (interferon alpha inducible protein 6)
- IFITM1 (interferon induced transmembrane protein 1)
- INSIG1 (insulin induced gene 1)
- IRS2 (insulin receptor substrate 2)
- ITGB5 (integrin subunit beta 5)
- KDM3A (lysine demethylase 3A)
- LDLR (low density lipoprotein receptor)
- LGALS1 (galectin 1)
- LPIN1 (lipin 1)
- LRRN3 (leucine rich repeat neuronal 3)
- LY6E (lymphocyte antigen 6 family member E)
- MAGEA4 (MAGE family member A4)
- MAN1A1 (mannosidase alpha class 1A member 1)
- MBNL2 (muscleblind like splicing regulator 2)
- MFAP5 (microfibril associated protein 5)
- MSMO1 (methylsterol monooxygenase 1)
- MT1E (metallothionein 1E)
- MT1F (metallothionein 1F)
- MT1G (metallothionein 1G)
- MT1HL1 (metallothionein 1H like 1)
- MT1X (metallothionein 1X)
- MX1 (MX dynamin like GTPase 1)
- NAXD (NAD(P)HX dehydratase)
- NELL2 (neural EGFL like 2)
- NSDHL (NAD(P) dependent 3-beta-hydroxysteroid dehydrogenase NSDHL)
- PHGDH (phosphoglycerate dehydrogenase)
- POLR1D (RNA polymerase I and III subunit D)
- PROM1 (prominin 1)
- QPRT (quinolinate phosphoribosyltransferase)
- RAMP1 (receptor activity modifying protein 1)
- RAP1GAP (RAP1 GTPase activating protein)
- RASSF2 (Ras association domain family member 2)
- RPL31 (ribosomal protein L31)
- SCARB1 (scavenger receptor class B member 1)
- SCD (stearoyl-CoA desaturase)
- SCGB1D2 (secretoglobin family 1D member 2)
- SFRP1 (secreted frizzled related protein 1)
- SLC30A1 (solute carrier family 30 member 1)
- SLC31A2 (solute carrier family 31 member 2)
- SLC7A7 (solute carrier family 7 member 7)
- SOX9 (SRY-box transcription factor 9)
- SQLE (squalene epoxidase)
- SQSTM1 (sequestosome 1)
- STXBP1 (syntaxin binding protein 1)
- TANK (TRAF family member associated NFKB activator)
- TRIM2 (tripartite motif containing 2)
- VNN1 (vanin 1)
- XIST (X inactive specific transcript)

Down-regulated or lower (65):
PRKCD, LYZ, SFN, ADGRF5, TPSB2, CPA3, SERPINB3, CORO1A, MEF2C, KRT6A, HLA-DQA1, RBBP8, CXCL13, DNAJC9, CD24, C1QBP, CDC42, DUT, KRT17, COL4A3, MARCKSL1, PLS1, PAFAH1B3, RRM2, TUBB,
CCND3, EIF4A1, ZMIZ1, TREM1, SLC34A2, MALL, PSIP1, TRMT5, ZBTB20, MYCBP, ATP8B1, CXCL8, ID1, GPX3, POLE2, AKR7A2, G0S2, CXCL12, HMGB2, CKLF, DONSON, JPT1, COX11, VCAM1, AK1,
SET, TPSAB1, IFRD2, CCNE2, IRX5, HLF, RAD51C, S100A2, MYBL1, GINS2, ZWINT, SLPI, CDK1, CCNB2, TACSTD2

Set: LJP005 SKBR3 24H-NVP-AEW541-10
